# BRD-K73155123_-666_A375_6.0_h_10.0_um

Organism: Homo sapiens
Source: Harmonizome dataset LINCS L1000 CMAP Signatures of Differentially Expressed Genes for Small Molecules
Set type: small molecule perturbation
Association: gene-small molecule associations by differential expression of gene following small molecule perturbation
Measurement: gene expression by L1000 assay

Increased expression (31):
- TNFRSF17 (TNF receptor superfamily member 17)
- EFEMP1 (EGF-like fibulin extracellular matrix protein 1)
- EGR3 (early growth response 3)
- ARHGEF2 (Rho/Rac guanine nucleotide exchange factor 2)
- CHI3L1 (chitinase 3 like 1)
- JUN (Jun proto-oncogene, AP-1 transcription factor subunit)
- IGHM (immunoglobulin heavy constant mu)
- PMAIP1 (phorbol-12-myristate-13-acetate-induced protein 1)
- SNAI2 (snail family transcriptional repressor 2)
- NR4A2 (nuclear receptor subfamily 4 group A member 2)
- 1060P11.3
- XBP1 (X-box binding protein 1)
- IGL (immunoglobulin lambda locus)
- PDGFRA (platelet derived growth factor receptor alpha)
- EGR1 (early growth response 1)
- EGR2 (early growth response 2)
- PCK2 (phosphoenolpyruvate carboxykinase 2, mitochondrial)
- GADD45A (growth arrest and DNA damage inducible alpha)
- GATA6 (GATA binding protein 6)
- DDIT3 (DNA damage inducible transcript 3)
- CXCL2 (C-X-C motif chemokine ligand 2)
- NR4A3 (nuclear receptor subfamily 4 group A member 3)
- H2BC8 (H2B clustered histone 8)
- SEL1L3 (SEL1L family member 3)
- KLF4 (KLF transcription factor 4)
- JCHAIN (joining chain of multimeric IgA and IgM)
- DDIT4 (DNA damage inducible transcript 4)
- HMOX1 (heme oxygenase 1)
- ISG20 (interferon stimulated exonuclease gene 20)
- MT1M (metallothionein 1M)
- JUNB (JunB proto-oncogene, AP-1 transcription factor subunit)

Decreased expression (16):
- ARL6IP5 (ARF like GTPase 6 interacting protein 5)
- AURKA (aurora kinase A)
- COL5A2 (collagen type V alpha 2 chain)
- DPYSL2 (dihydropyrimidinase like 2)
- EMP3 (epithelial membrane protein 3 (MAM blood group))
- GSTP1 (glutathione S-transferase pi 1)
- HPGD (15-hydroxyprostaglandin dehydrogenase)
- KIF20A (kinesin family member 20A)
- NME4 (NME/NM23 nucleoside diphosphate kinase 4)
- NTS (neurotensin)
- PLK1 (polo like kinase 1)
- RAD23B (RAD23 nucleotide excision repair protein B)
- SPARC (secreted protein acidic and cysteine rich)
- TCF4 (transcription factor 4)
- UBE2S (ubiquitin conjugating enzyme E2 S)
- VCAN (versican)
